Set: Rimonabant (Hydrochloride)_AsPC-1
Species: Homo sapiens
Database: Harmonizome dataset Tahoe Therapeutics Tahoe 100M Perturbation Atlas
Description: Rimonabant (Hydrochloride) perturbation in AsPC-1 cell line (Tahoe Therapeutics)
Set type: drug perturbation
Association: gene-drug perturbation associations by differential expression of gene following drug perturbation
Measurement: gene expression by RNA-seq

Increased expression (100):
- PSD3 (pleckstrin and Sec7 domain containing 3)
- AKAP12 (A-kinase anchoring protein 12)
- B4GALT5 (beta-1,4-galactosyltransferase 5)
- SLC20A1 (solute carrier family 20 member 1)
- TPT1 (tumor protein, translationally-controlled 1)
- GLS2 (glutaminase 2)
- MYL6 (myosin light chain 6)
- AHNAK (AHNAK nucleoprotein)
- ACTG1 (actin gamma 1)
- KRT8 (keratin 8)
- MAP4K4 (mitogen-activated protein kinase kinase kinase kinase 4)
- KCNK1 (potassium two pore domain channel subfamily K member 1)
- TRA2A (transformer 2 alpha homolog)
- ITGA6 (integrin subunit alpha 6)
- CAB39 (calcium binding protein 39)
- SDC4 (syndecan 4)
- DCBLD2 (discoidin, CUB and LCCL domain containing 2)
- MYH9 (myosin heavy chain 9)
- HNRNPA2B1 (heterogeneous nuclear ribonucleoprotein A2/B1)
- EPCAM (epithelial cell adhesion molecule)
- ASPH (aspartate beta-hydroxylase)
- SLMAP (sarcolemma associated protein)
- TOP1 (DNA topoisomerase I)
- ANKRD10 (ankyrin repeat domain 10)
- SMURF1 (SMAD specific E3 ubiquitin protein ligase 1)
- ITPRID2 (ITPR interacting domain containing 2)
- GPCPD1 (glycerophosphocholine phosphodiesterase 1)
- EPS8 (EGFR pathway substrate 8, signaling adaptor)
- MYO6 (myosin VI)
- ABTB2 (ankyrin repeat and BTB domain containing 2)
- DSCAM (DS cell adhesion molecule)
- ARHGAP26 (Rho GTPase activating protein 26)
- ACTR3 (actin related protein 3)
- PARD3 (par-3 family cell polarity regulator)
- PTK2 (protein tyrosine kinase 2)
- PPP2R2A (protein phosphatase 2 regulatory subunit Balpha)
- AFDN (afadin, adherens junction formation factor)
- ITGB1 (integrin subunit beta 1)
- FGD6 (FYVE, RhoGEF and PH domain containing 6)
- DDX5 (DEAD-box helicase 5)
- RTN4 (reticulon 4)
- NCKAP1 (NCK associated protein 1)
- PUM2 (pumilio RNA binding family member 2)
- SMAD3 (SMAD family member 3)
- LAMC2 (laminin subunit gamma 2)
- ZEB1 (zinc finger E-box binding homeobox 1)
- AKAP13 (A-kinase anchoring protein 13)
- RALGPS2 (Ral GEF with PH domain and SH3 binding motif 2)
- DST (dystonin)
- FOXO3 (forkhead box O3)
- ADAM9 (ADAM metallopeptidase domain 9)
- FGD4 (FYVE, RhoGEF and PH domain containing 4)
- HNRNPU (heterogeneous nuclear ribonucleoprotein U)
- VCL (vinculin)
- BCAR3 (BCAR3 adaptor protein, NSP family member)
- ARGLU1 (arginine and glutamate rich 1)
- NRIP1 (nuclear receptor interacting protein 1)
- EIF3A (eukaryotic translation initiation factor 3 subunit A)
- ANXA11 (annexin A11)
- PTMA (prothymosin alpha)
- PLAUR (plasminogen activator, urokinase receptor)
- RBM25 (RNA binding motif protein 25)
- CUL3 (cullin 3)
- PPARG (peroxisome proliferator activated receptor gamma)
- RPS12 (ribosomal protein S12)
- OGA (O-GlcNAcase)
- CD46 (CD46 molecule)
- OSBPL3 (oxysterol binding protein like 3)
- RPL37A (ribosomal protein L37a)
- HSP90AB1 (heat shock protein 90 alpha family class B member 1)
- NCOA3 (nuclear receptor coactivator 3)
- CTNND1 (catenin delta 1)
- SET (SET nuclear proto-oncogene)
- LMTK2 (lemur tail kinase 2)
- NPM1 (nucleophosmin 1)
- NAP1L1 (nucleosome assembly protein 1 like 1)
- UACA (uveal autoantigen with coiled-coil domains and ankyrin repeats)
- SLTM (SAFB like transcription modulator)
- NEK7 (NIMA related kinase 7)
- CELF1 (CUGBP Elav-like family member 1)
- CYRIB (CYFIP related Rac1 interactor B)
- ATP13A3 (ATPase 13A3)
- HIBADH (3-hydroxyisobutyrate dehydrogenase)
- EFNA5 (ephrin A5)
- PTPRN2 (protein tyrosine phosphatase receptor type N2)
- TMC7 (transmembrane channel like 7)
- ADAM17 (ADAM metallopeptidase domain 17)
- NPAS2 (neuronal PAS domain protein 2)
- YWHAG (tyrosine 3-monooxygenase/tryptophan 5-monooxygenase activation protein gamma)
- ARL6IP1 (ARL6 interacting reticulophagy regulator 1)
- PLEC (plectin)
- TMSB4X (thymosin beta 4 X-linked)
- SMG7 (SMG7 nonsense mediated mRNA decay factor)
- TNIP1 (TNFAIP3 interacting protein 1)
- PTPN12 (protein tyrosine phosphatase non-receptor type 12)
- PSME4 (proteasome activator subunit 4)
- RPL9 (ribosomal protein L9)
- RHEB (Ras homolog, mTORC1 binding)
- RPS3 (ribosomal protein S3)
- MBOAT2 (membrane bound glycerophospholipid O-acyltransferase 2)

Decreased expression (100):
IGFBP3, NDRG1, GAPDH, MUC17, FTH1, LOC112694756, TMSB10, HMGA1, EGR1, DHRS9, ERO1A, EGFR, CD55, TXNRD1, RABGEF1, ERRFI1, TXNIP, ARPC1A, POTEF, VIM, TSC22D2, S100A10, RIOK3, SACK1A, FAM107B,
ANXA2, EZR, LDHA, SPAG9, LMO7, PPDPF, MXD1, HSP90B1, GFPT1, AKAP9, SEC31A, ARF4, PDXDC1, MORF4L2, COPB1, FOS, S100A11, P4HB, PHLDA1, TNFRSF6B, EXT1, RAB2A, FOSB, SP100, ATP2B4,
PABPC1, BLZF1, ARF1, ARIH1, ENO1, CALU, RBPJ, ABL2, FSCN1, RRBP1, PMM2, SEC24A, DSG2, PGK1, TMBIM1, SGMS2, VDAC1, UBC, CITED2, AFF4, CEACAM1, RNASEH2A, PKM, GOLGA4, FBXO11,
HDLBP, GOLGB1, BHLHE40, YWHAZ, ERC2, GCC2, KRT19, IQGAP1, TRRAP, TMEM263, BNIP3L, ESYT2, SH3BGRL3, NCEH1, ZCCHC7, CSTB, OXSR1, SRP54, PJA2, ZFP36L1, TPI1, FTL, SPTY2D1, LY6E, TAX1BP1
